Organism: Homo sapiens
Source: Harmonizome dataset LINCS L1000 CMAP CRISPR Knockout Consensus Signatures
Set type: gene perturbation
Association: gene-gene associations by differential expression of gene A following perturbation of gene B
Measurement: gene expression by L1000 assay

Increased expression (250):
CHAC1, CALB1, INHBA, HSPA1A, MAP4K4, CRYAB, BMP2, ECM1, DEFB1, S100A7, CDKN1A, SLC18A1, H2BC12, EIF1AY, MME, KDM5D, SUPV3L1, KLK11, KLF6, FXYD2, TNFRSF21, SERPINB2, BTG1, PDZK1IP1, ASNS,
AQP3, FABP4, NDRG1, HSPB8, ANK2, CD55, INAVA, RCAN1, CRISPLD2, VNN1, KRT16, GADD45A, IGLL1, GARS1, PLIN2, PPP1R15A, CXCL14, KRT14, GSTP1, AOC1, TUFT1, ATF3, SPINT1, CD58, PEG10,
CRCT1, LRRN3, MVP, PDGFRA, RRAGD, FUT1, GAL, DDX3Y, RTN2, GPX3, UPP1, EPS8L2, SPRR1A, LCK, TUBB2B, IL32, GRN, EDN1, HSPA2, NR4A1, PGGHG, GALNT14, CLTB, NAV3, LAMP1,
SPRR2B, S100A11, UCHL1, ALDOB, ARPC1B, TNNT1, AKAP8L, HSPB1, STK10, RHCG, CDH16, CHEK1, PKN1, FGFR1, KLK10, KCNJ16, CD81, ETFB, BAMBI, ACOT7, AKR1B1, DNAJB1, TACSTD2, DDIT3, AKAP12,
SST, MMP11, SMAD3, P3H2, VLDLR, CDKN1B, IER3, PIM1, PRKD2, CXCL1, GATM, NUDT9, ASS1, RALA, TMEM131L, AEBP1, OGA, STC2, HBEGF, FOSL2, EPCAM, CDV3, GATAD2A, SPON2, CCL5,
LY6D, PIEZO1, NR4A3, MKNK2, LRRC15, SULT1C2, CDK5RAP3, STK26, SQSTM1, RND3, USP9Y, CD79A, PHLDA1, FAM110B, CCNE1, LIF, PSAP, RAI14, IL1A, P4HA2, VPREB3, ADAMTS1, PFN1, OFD1, YBX3,
BHMT2, OSR2, ERCC5, SPRR1B, MMP10, COCH, IRF3, EIF4E2, RNF167, GBA1LP, DNAJC2, DGKA, G0S2, MELK, LYPD3, PI3, DUSP5, ZFP36L2, CD19, GYPC, CHGB, S100A10, PKP1, GULP1, KRT1,
TPP1, IFRD1, ROBO1, DERA, ERP29, SLC7A8, TFDP2, KLK5, KLK13, NUSAP1, LPIN1, HTATIP2, ITPR3, PROM1, COTL1, KRT6A, MICAL1, ZFP36, STC1, SEL1L3, KLF11, PLOD3, LCN2, VDAC1, SCNN1A,
CDHR5, ATF4, IL6, MMP19, THBS2, PMAIP1, BLTP2, CTH, CXCL8, ARHGEF7, ARGLU1, GOLGA8H, MGAM, LAD1, DSG1, JPT1, ARPC3, CYP17A1, POLR1D, POLR2D, ASCL1, KLF10, IRS2, CRISP3, TAGLN2,
HTR2B, FAM117A, ZNF84, TAF15, RHOF, VAMP8, PSMD9, CALCA, CTSG, GPR137B, DPEP1, FBLN1, BBOX1, ECH1, EIF3F, FYN, DYRK3, DNAJB2, ISG20, DYSF, DPYS, VPREB1, NRCAM, MINK1, ADD3

Decreased expression (250):
SERPINA1, LGALS13, DNAJA3, SELENOP, PCNA, CPE, KCNJ2, AMIGO2, ADORA2B, RPS6KA5, CHI3L1, CCR1, IGSF6, CD163, STEAP1, CXCL10, FUCA1, CXCL9, MPZL2, EPAS1, PLOD2, ITM2A, RNASE6, PPP3CA, DDX42,
RPIA, F3, AXL, PBX1, CPVL, GTPBP8, DMD, HLA-DMB, MS4A6A, RARRES1, DPYD, CCR2, NRGN, NTRK2, LYZ, SH3BGRL, FCGBP, SUB1, ALDH7A1, DCPH1, ITGAE, EIF4G1, ST6GAL1, GLUL, SLC26A2,
CNN3, ADAMDEC1, TMT1A, IQGAP2, XIC, RTN1, CD14, CD302, CEACAM5, CLU, MAOA, ABCD3, PLN, ACYP2, FGL2, HNMT, SNX5, RAB40B, A2M, CRNKL1, MNDA, CYBB, CX3CR1, ASPH, RCN2,
PRKCB, RNF130, SEMA3C, UBR7, SLC5A6, CP, ADH5, BTBD3, MAOB, TGFB1I1, NR3C2, MS4A4A, AGR2, PRR7, PDLIM3, PUF60, ANKRD46, MANSC1, CCR5, KCTD12, PER2, CHN2, UAP1, LONP2, CLEC7A,
OSMR, GET1, UFL1, ENO2, PJA2, CST3, NELL1, DSE, C11orf71, PHACTR2, HPGD, MRTFB, OLFM4, ERBB4, HHEX, SEPHS1, TNS3, PLSCR4, HS3ST1, SLC24A3, MTUS1, FOXF1, FPR1, KIF5B, GUSBP3,
NKX3-1, ARNT2, SLC39A8, H2AZ2, FCER1G, SMC1A, ITIH2, TMEM47, ADH1C, EFHC2, GIMAP6, CADPS2, TSPAN6, ARHGAP32, SCAMP1, ENPP2, C1QA, KRCC1, CD164, ENPP1, NEBL, UGT2B17, CSF2RB, KCNN4, TMEM106B,
IFI44L, PADI2, DUSP3, ANKMY2, GRIA2, CPQ, TACC1, IL33, NIPSNAP2, CCL8, NDP, CDS1, SYNJ2, CNTNAP2, SFTPB, HYOU1, FCER1A, SLC35A3, MYBPC1, TRAM1, ARB2A, ATF1, CYP2B6, COPS4, CMPK1,
IL7, PAPSS1, NACC2, APOC1, SPIN1, PLCB4, CD300A, THYN1, KLHL27, CXCL11, ACSL5, NOX1, PPP1CB, PIGK, S100B, QKI, THAP12, SDC2, DPYSL3, EHF, SCARB2, CDS2, CKS2, PRKACB, SLC16A1,
P2RY14, TYROBP, KCNMB1, ST18, CPD, B3GNT1, NXT1, FPGT, HGSNAT, ZSCAN31, NFIB, ZW10, PSRC1, NRN1, GINS1, LMO3, PTGER4, ADSS2, CRTC3, SLC35A5, CCL2, CEACAM7, ANG, AP1S2, SPARCL1,
SPA17, ST6GALNAC5, ALCAM, ARL6IP1, SAMHD1, TMEM50B, LMO2, S100A4, ESR1, GNG11, CD200, PMP22, EIF5A, PCYOX1, GCK, SRGN, ADGRE2, PLA2G7, MARCHF1, TMSB15A, ANOS1, BCL2L14, FOXA1, GZMB, FEM1B

Set: S100P
S100 calcium binding protein P. The protein encoded by this gene is a member of the S100 family of proteins containing 2 EF-hand calcium-binding motifs. S100 proteins are localized in the cytoplasm and/or nucleus of a wide range of cells, and involved in the regulation of a number of cellular processes such as cell cycle progression and differentiation. S100 genes include at least 13 members which are located as a cluster on chromosome 1q21; however, this gene is located at 4p16. This protein, in addition to binding Ca2+, also binds Zn2+ and Mg2+. This protein may play a role in the etiology of prostate cancer. [provided by RefSeq, Jul 2008] (NCBI Entrez Gene Database, 6286)
Link: https://ncbi.nlm.nih.gov/gene/6286
